# ESTROGEN

Organism: Mus musculus
Source: PTMsigDB
Category: sites that change under a treatment, curated by PhosphoSitePlus

Proteins with sites that go up (3):
- Mapk3 (mitogen-activated protein kinase 3): T203 up; Y205 up; PMID 15379891, 11713208
- Mapk1 (mitogen-activated protein kinase 1): T183 up; Y185 up; PMID 15379891, 11713208
- Gsk3b (glycogen synthase kinase 3 beta): S9 up; PMID 15845746, 16434614
